Organism: Rattus norvegicus
Source: Enrichr library TG GATES 2020
Set type: genes differentially expressed in rat or human cells and tissues after a compound
Resource: https://toxico.nibiohn.go.jp/english/

Genes (110):
R3hdm2 Ccnt2 Tomt Idi1 Ccn2 B4galnt1 Crem Cldnd1 Bcl6b Abtb3 Elk4 Ifrd1 Clk4 Nab2 Arl11 Map2k6 Id2 Fam117b ALDR5 Chn2 Tom1l2 Tcp11l2 Tnfrsf1b Eif4ebp3 Rnmt
Pnisr LOC102546432 Hycc2 Mesd Adora2b Rhobtb1 Igtp Raph1 Plau Zscan12 Myorg Sult2a2 Nfkbiz Ppcs Rgs16 Ephb4 Phldb2 Ptprj Cpt1a Gin1 Wdr3 Pgpep1 Slc25a32 Gstm7 Prc1
Lasp1 Cav2 Spon2 Nkiras1 Pdk4 Pdgfrb Fzd1 Trim36 Ccar1 Rcan1 Crebrf Adh1c Nceh1 TIC1 F3 Ankrd13c Ndc1 Ube4a Kif20b Eri2 Atp2b2 Ncapd2 Retreg3 Prkci Ier5
Egr1 Gtpbp3 Clec4a2 Pxmp4 Nectin2 Junb Nrbp2 Enc1 Fgfr1op2 Zscan5b Akr1c12 Tef Arpc4 Nupr1 Adipor2 Igfbp1 Rapgef4 Simc1 Tent5c Sqle Asap2 Hamp Topbp1 Phlda3 Reep6
Chmp1b Zfp386 Mcm6 Eprs1 Mysm1 Hrk Bub1 Nbn Synpo Retreg1

Gene set: 6hr sulpiride
